Gene list: CPC009 A549 24H-BRD-K28366633-10.0
Species: Homo sapiens
Database: Enrichr library LINCS L1000 Chem Pert
Set type: genes differentially expressed after treatment with a drug or compound
Resource: https://clue.io/

Up-regulated or higher (55):
ADD3, ADRA1A, AKT3, AMDHD2, ARF6, ARHGAP19, ARHGAP22, ATP6V1E1, C11orf71, CA3, CCNC, CETN3, CHCHD7, CHML, CLCNKB, CLU, COLEC12, COLQ, CRTAP, ENSA, FOXC2, GIT2, GNAI3, GNL3L, GPC1,
HADHA, HMOX1, HNRNPM, HSPA1L, IFNGR1, IFT122, IGHM, IL16, KIAA0753, KNL1, MELK, MIA2, NCKAP1, NR3C1, OGT, PLSCR2, PPP4C, PRCP, PRMT2IP, PTK2B, RENBP, SLC29A1, SLC5A6, SPINK2, SRC,
TANK, TJAP1, UGT8, VIPAS39, ZNF223

Down-regulated or lower (109):
- ABCG1 (ATP binding cassette subfamily G member 1)
- ADAM28 (ADAM metallopeptidase domain 28)
- ADCY1 (adenylate cyclase 1)
- ADGRB1 (adhesion G protein-coupled receptor B1)
- ADM (adrenomedullin)
- ADRB2 (adrenoceptor beta 2)
- AK2 (adenylate kinase 2)
- APOE (apolipoprotein E)
- ARHGAP25 (Rho GTPase activating protein 25)
- ARHGAP6 (Rho GTPase activating protein 6)
- ARHGEF17 (Rho guanine nucleotide exchange factor 17)
- ARTN (artemin)
- ASB1 (ankyrin repeat and SOCS box containing 1)
- ASCC3 (activating signal cointegrator 1 complex subunit 3)
- ATP4B (ATPase H+/K+ transporting subunit beta)
- ATP6V0E1 (ATPase H+ transporting V0 subunit e1)
- ATP6V1C1 (ATPase H+ transporting V1 subunit C1)
- BABAM2 (BRISC and BRCA1 A complex member 2)
- BAHD1 (bromo adjacent homology domain containing 1)
- BCAT1 (branched chain amino acid transaminase 1)
- BCL7A (BAF chromatin remodeling complex subunit BCL7A)
- BECN1 (beclin 1)
- BEND5 (BEN domain containing 5)
- BMAL1 (basic helix-loop-helix ARNT like 1)
- BMP1 (bone morphogenetic protein 1)
- BOP1 (BOP1 ribosomal biogenesis factor)
- BTK (Bruton tyrosine kinase)
- BTRC (beta-transducin repeat containing E3 ubiquitin protein ligase)
- C2CD2 (C2 calcium dependent domain containing 2)
- C6orf47 (chromosome 6 open reading frame 47)
- CALCOCO1 (calcium binding and coiled-coil domain 1)
- CAPG (capping actin protein, gelsolin like)
- CAPNS1 (calpain small subunit 1)
- CAPRIN1 (cell cycle associated protein 1)
- CAPZB (capping actin protein of muscle Z-line subunit beta)
- CASP3 (caspase 3)
- CCL5 (C-C motif chemokine ligand 5)
- CD47 (CD47 molecule)
- CDC45 (cell division cycle 45)
- CDK1 (cyclin dependent kinase 1)
- CENPS (centromere protein S)
- CHL1 (cell adhesion molecule L1 like)
- CLN5 (CLN5 lysosomal BMP synthase)
- CLN8 (CLN8 transmembrane ER and ERGIC protein)
- CNTLN (centlein)
- COPS8 (COP9 signalosome subunit 8)
- CPA2 (carboxypeptidase A2)
- CPNE6 (copine 6)
- CREBZF (CREB/ATF bZIP transcription factor)
- CXCR4 (C-X-C motif chemokine receptor 4)
- CYB561 (cytochrome b561)
- CYB5B (cytochrome b5 type B)
- CYP2D6 (cytochrome P450 family 2 subfamily D member 6 (gene/pseudogene))
- CYP51A1 (cytochrome P450 family 51 subfamily A member 1)
- DBP (D-box binding PAR bZIP transcription factor)
- DCAKD (dephospho-CoA kinase domain containing)
- DENND3 (DENN domain containing 3)
- DLGAP1 (DLG associated protein 1)
- DLK2 (delta like non-canonical Notch ligand 2)
- DPM2 (dolichyl-phosphate mannosyltransferase subunit 2, regulatory)
- DYNLL1 (dynein light chain LC8-type 1)
- EHMT1 (euchromatic histone lysine methyltransferase 1)
- EID1 (EP300 interacting inhibitor of differentiation 1)
- ETF1 (eukaryotic translation termination factor 1)
- ETS2 (ETS proto-oncogene 2, transcription factor)
- FEZ2 (fasciculation and elongation protein zeta 2)
- FKBP14 (FKBP prolyl isomerase 14)
- FOXD2 (forkhead box D2)
- FPR2 (formyl peptide receptor 2)
- FRZB (frizzled related protein)
- GABRG2 (gamma-aminobutyric acid type A receptor subunit gamma2)
- GAR1 (GAR1 ribonucleoprotein)
- GAS1 (growth arrest specific 1)
- GFI1B (growth factor independent 1B transcriptional repressor)
- GNB3 (G protein subunit beta 3)
- GTPBP4 (GTP binding protein 4)
- GYG2 (glycogenin 2)
- GYPB (glycophorin B (MNS blood group))
- H2AC8 (H2A clustered histone 8)
- HMGCS1 (3-hydroxy-3-methylglutaryl-CoA synthase 1)
- HSD17B12 (hydroxysteroid 17-beta dehydrogenase 12)
- INPP1 (inositol polyphosphate-1-phosphatase)
- KDSR (3-ketodihydrosphingosine reductase)
- KHDC4 (KH domain containing 4, pre-mRNA splicing factor)
- KIF20A (kinesin family member 20A)
- KIFBP (kinesin family binding protein)
- LAGE3 (L antigen family member 3)
- LAMA3 (laminin subunit alpha 3)
- LSR (lipolysis stimulated lipoprotein receptor)
- MIF (macrophage migration inhibitory factor)
- MISP (mitotic spindle positioning)
- NALF2 (NALCN channel auxiliary factor 2)
- NPRL2 (NPR2 like, GATOR1 complex subunit)
- OXCT1 (3-oxoacid CoA-transferase 1)
- PGRMC1 (progesterone receptor membrane component 1)
- PIN1 (peptidylprolyl cis/trans isomerase, NIMA-interacting 1)
- PSME2 (proteasome activator subunit 2)
- RXYLT1 (ribitol xylosyltransferase 1)
- SATB1 (SATB homeobox 1)
- SMC4 (structural maintenance of chromosomes 4)
- TIMM10B (translocase of inner mitochondrial membrane 10B)
- TIMM17B (translocase of inner mitochondrial membrane 17B)
- TM4SF1 (transmembrane 4 L six family member 1)
- TMEM109 (transmembrane protein 109)
- TOP2A (DNA topoisomerase II alpha)
- TPD52L2 (TPD52 like 2)
- UBE2J1 (ubiquitin conjugating enzyme E2 J1)
- VAT1 (vesicle amine transport 1)
- WASF3 (WASP family member 3)
